Set: Silodosin_NCI-H2122
Species: Homo sapiens
Database: Harmonizome dataset Tahoe Therapeutics Tahoe 100M Perturbation Atlas
Description: Silodosin perturbation in NCI-H2122 cell line (Tahoe Therapeutics)
Set type: drug perturbation
Association: gene-drug perturbation associations by differential expression of gene following drug perturbation
Measurement: gene expression by RNA-seq

Increased expression (100):
PDE10A, NKD1, PGK1, SERPINE1, HSP90AB1, HSP90AA1, SPARC, NALF1, PTMA, NFAT5, LUC7L3, SETD5, TRIO, ADARB2, VOPP1, TGFB1, SYT1, ENO1, OXR1, APP, TRA2B, KTN1, ROBO2, PTBP3, PUM1,
WWOX, MSN, MYO10, MLLT10, TOP2A, MAN1A1, HNRNPR, WDR43, PRKDC, RUNX1, ANKRD28, HNRNPA2B1, TM9SF3, SNAP25, AKT3, ACBD3, SASH1, RPL36A, SERPINA1, CDKAL1, RPL37A, PLCB1, CSDE1, ARID2, PTPN14,
ITGA6, PABPC1, ZNF148, MED13L, RPS3, SET, PTPN11, HUWE1, BCKDHB, KANSL1, RPS12, PHKB, ETNK1, BBX, HELZ, TMEM14B, RAN, IGF2BP3, ATRX, UBE2K, RSRC2, CAMKMT, TUBA1B, APLP2, HSPD1,
RPS13, TMEM178B, NRG1, PNN, NSMCE2, ANAPC5, PLOD2, PTK2, RPL11, FNBP4, FOXJ3, MARCHF6, EXOC4, SUZ12, SRRM2, KPNA6, CCDC47, STT3B, SYNCRIP, GAPVD1, RPL7, VCL, UBA6, BAZ1A, SEL1L

Decreased expression (100):
BACE2, MYO1E, SEMA3C, ITGA2, KRT17, GRB10, LMO7, PDE4D, MUC16, LAMB3, ATP2C2, ERO1A, SAMD4A, PITPNC1, AKAP13, ATOSA, SVIL, IGF1R, CEMIP, KYNU, NR3C1, NDRG1, MGAT5, CD55, MAST4,
GPRC5A, F3, AGAP1, ESYT2, ANXA2, TJP1, SLC7A2, SMURF1, ARIH1, STC1, CMIP, GAPDH, ZSWIM6, ABHD17C, HSP90B1, MBD5, ERBIN, PTPRM, SLMAP, NCOR2, IFIH1, CEACAM5, BZW1, LGALS3, PPP3CA,
RAB11FIP1, GPCPD1, MYO5B, BMAL2, HERC4, ACTG1, JUP, MCL1, LAMC2, EZR, CSNK1A1, ABLIM1, FTH1, RND3, ERRFI1, LPP, INPP4B, CEACAM6, RBM47, TUFT1, PAG1, DSCAM, TBC1D8, PTPN12, CATSPERB,
IGFBP3, PTEN, CPEB4, BAIAP2L1, S100A9, MACF1, FNIP1, CA12, DOCK5, TM4SF1, ARHGEF4, IQGAP1, ANTXR2, TMEM165, TMOD3, FOXO1, BTG1, SLC38A1, PMEPA1, LRRFIP1, PRDM1, KDM6A, HIVEP2, PARD6B, PELI1
